# Ap-2Α Ap-2Β Branchial Arch GSE108678 1

Organism: Mus musculus
Source: Enrichr library RNAseq Automatic GEO Signatures Mouse
Set type: genes differentially expressed between conditions of a GEO RNA-seq study

Up-regulated or higher (250):
5031439G07Rik, Abca9, Ablim1, Ackr3, Adamts15, Afap1l2, Ahr, Akap12, Alox12, Amot, Angpt1, Aplnr, Arap3, Arhgap28, Arhgap31, Arhgef15, Arhgef19, Arhgef5, Arrb1, Asns, B3gat1, Bcl6b, Capn2, Cars1, Ccdc86,
Cd34, Cd93, Cdh1, Cdh26, Cdh5, Cdh9, Celf2, Cited2, Cldn3, Cldn5, Cldn6, Col13a1, Col3a1, Cpne8, Crip2, Crym, Cygb, Cyp26a1, Cyyr1, Ddx21, Dmtn, Dok5, Dsc2, Dsp, Dusp4,
Ebf1, Ebf2, Ece1, Egfr, Ehd2, Elac2, Emcn, Eng, Epb41l4a, Epb41l4b, Esam, Esrp1, Esrp2, Ets1, Etv5, Eya1, Eya2, Fam110d, Fbn2, Fermt1, Fgf10, Fgf8, Fhdc1, Flt1, Flt4,
Foxa1, Foxc1, Foxe1, Foxf2, Foxi3, Fstl1, Gabra2, Gdf10, Gimap6, Gli1, Gm8113, Gpc4, Gpd1l, Gpm6b, Grap, Grb14, Greb1l, Grhl2, Hapln3, Has2, Heg1, Hey1, Hhex, Hpgd, Hsd11b2,
Hspd1, Ifrd1, Ipo4, Itga6, Itga9, Itgb1, Itih5, Itpr1, Jcad, Kazald1, Kctd12b, Kdm2b, Kdr, Kitl, Klf6, Ldb2, Lepr, Lhx6, Limch1, Lin28b, Lin7a, Llph, Lmo2, Lrrc32, Lrrc59,
Lyn, Map2, Mapk12, Meis2, Meox2, Mmrn1, Mmrn2, Morc4, Msn, Mthfd2, Nadk2, Nedd9, Nefl, Nefm, Nell2, Nherf1, Nipal1, Myc, Nolc1, Nop2, Nos3, Npr1, Nr4a2, Nrp1, Ntng1,
Nuak1, Ocln, Id3, P3h2, Pcdh17, Pcdh7, Pdlim5, Pdzrn3, Pear1, Phlda1, Pitx2, Plch1, Plch2, Plekhg3, Plekhg4, Plpp3, Plvap, Postn, Pou3f4, Ppp1r3b, Prom2, Psat1, Ptprm, Rab15, Rbp1,
Reep5, Rgs2, Rhob, Ripk4, Rprm, Rrp12, Samd4, Scn4b, Scube1, Serpina3g, Shank3, She, Shisa2, Shmt2, Six1, Slc1a3, Slc22a23, Slc24a3, Slc7a1, Slitrk5, Sncaip, Sobp, Sox17, Sox2, Spry2,
Spry4, Srm, St14, St6galnac4, St8sia4, Stk32a, Stmn2, Stx3, Sulf1, Svep1, Tagln2, Tbx15, Tbx18, Tcf7, Tdrd7, Tead4, Tek, Tfap2a, Tgfb1i1, Tgfbi, Tgm2, Thbd, Tie1, Tiparp, Tlx1,
Tmsb4x, Tns2, Lcp1, Tpd52, Trp63, Trpm3, Tspan18, Tspoap1, Tubb6, Ubl3, Uchl1, Usp25, Vcam1, Vcan, Vegfd, Vgll2, Vim, Wfdc1, Wfdc2, Yars1, Ybx3, Zeb2, Zfp804a, Zic2, Zic5

Down-regulated or lower (250):
Aass, Abat, Abhd15, Acacb, Acsf2, Adamts2, Adamts3, Adcy5, Adgrl1, Agbl5, Akr7a5, Aldh1a2, Alx3, Alx4, Amotl2, Angptl1, Ankrd44, Anpep, Arg1, Bnc1, Astn1, AW551984, Axin2, Barx1, Bcl11b,
Bcl7c, Bicral, Bmf, Bmpr1b, Bnc2, Cacna1c, Cacna1d, Cacna1g, Cacna1h, Cacna1i, Cacng7, Camkv, Capn6, Cbfa2t2, Ccdc136, Ccn2, Ccng2, Cdk19, Cdon, Cgnl1, Cited1, Clip3, Clmn, Cnr1, Cntln,
Cobl, Col23a1, Col24a1, Col25a1, Col8a2, Col9a1, Commd3, Crabp1, Crabp2, Cux2, Cxcl14, Cyp26b1, D830030K20Rik, Dact3, Dbi, Dclk1, Ddah2, Dgkk, Dio3, Dlg5, Dlx1, Dlx3, Dlx4, Dlx5, Dlx6,
Dnajc1, Dpep1, Dyrk1b, Eepd1, Efnb3, Emx2, Enpp2, Epb41, Nbl1, Epb41l3, Epha3, Fbln2, Fbln5, Fbxl20, Fhod3, Fndc3c1, Foxe3, Foxo3, Foxo4, Frmd6, FUT10, Gabra3, Galnt16, Gas1, Gbx2,
Gdf6, Gfra2, Ghrh, Gpc1, Gprc5b, Grcc10, Grik2, Grik3, Gsc, Gsta4, Gstm7, H1f0, H1f10, H2az2, Hand1, Hand2, Hdac11, Hkdc1, Hmgn5, Ifit2, Ifitm2, Ift140, Igsf10, Ildr2, Irx4,
Islr, Itga11, Kcna5, Kcnn1, Kctd12, Kdm3a, Khdrbs2, Khnyn, Kif26b, Klf12, Klhl13, Klhl24, Klhl29, Kmt2e, Ldhb, Lix1l, Lmo4, Lpar1, Lrig3, Lrrc17, Lrrc20, Lrrc56, Lypd1, Fez1, Mab21l2,
Maf1, Man2a2, Ebf3, Mc4r, Megf6, Mertk, Mindy1, Mppe1, Msx1, Msx2, Ndnf, Net1, Nfatc4, Nipsnap1, Nkd2, Nkx3-2, Nol4l, Notum, Nr2f1, Nr2f2, Nr5a2, Nrg3, Nrk, Osr2, Pcdh10,
Pde9a, Pdgfra, Pdgfrl, Phf21a, Phldb2, Pink1, Pitpnc1, Pkdcc, Plxna2, Podxl2, Prnp, Ptgr3, Ptn, Rab11fip4, Rarg, Raver2, Rest, Rftn2, Rgmb, Rgs12, Rimklb, Rnf157, Rps6ka6, Rspo2, Rspo4,
Runx1t1, Samd14, Sbk1, Scx, Sema4g, Sema5a, Septin3, Sesn3, Shox2, Sim2, Sipa1l2, Six5, Slc16a2, Slc16a7, Slc2a3, Smoc1, Smoc2, Sned1, Snx31, Sox12, Srpk2, Stk26, Stk32b, Synpo, Syt6,
Tanc1, Tcf4, Tenm2, Tmem119, Tmem151b, Tmem8b, Trafd1, Trappc6a, Trpm1, Trps1, Tsc22d1, Tshz1, Twist2, Ulk2, Unc5c, Usp49, Wbp1, Wdr86, Wfikkn2, Wwtr1, Ypel1, Zbtb16, Zfhx4, Zfp316, Zmat4

Study: GSE108678
